Organism: Mus musculus (genes given as human orthologs)
Source: ChEA3 benchmark signatures
Content: genes that go down after a single transcription factor is knocked out, knocked down or overexpressed (GEO study)

Genes (349):
AAMP, ACADM, ACO2, ACTB, ACTG1, ACTN4, ADSS2, AHSA1, AJUBA, AMD1, APEX1, APOE, APRT, ASH2L, ASNSD1, ATF1, ATP5F1A, ATP5MK, AURKAIP1, AVPI1, BANF1, BCAT2, BCCIP, BCKDHB, BEND3,
BEX3, BIRC5, BMS1, BRIX1, BST2, BUD31, C1QBP, CCN2, CCNE1, CCT3, CCT5, CDC20, CDC34, CDCA5, CDK2AP1, CFDP1, CFL1, CHD4, CHTOP, CKAP2, CLDN7, CLPTM1L, COX4I1, CSDE1, CSE1L,
CSNK2B, CSRP2, CTBP2, CTCF, CTH, CUL4B, CYC1, DBF4, DCAF13, DDX17, DDX39B, DHX16, DNAJA1, DNAJA2, DNAJC7, DNAJC9, DNMT3B, DNMT3L, DPPA2, DPPA4, DSTN, DYNLL1, EEF1A1, EI24, EIF3B,
EIF3C, EIF3D, EIF3G, EIF3K, EIF4B, EIF4EBP1, EMB, EMG1, ENAH, ENOPH1, EPCAM, ERAS, EXOSC7, FAT1, FAU, FBXO5, FKBP9, FNTA, FUS, FYRD1, G3BP1, G3BP2, GADD45A, GAR1, GARS1,
GCSH, GFER, GID8, GLDC, GLRX, GLUD1, GOLGA7, GOT1, GPS1, GPX1, GPX4, GRPEL1, GSTP1, GSTT2, HAX1, HNRNPC, HNRNPF, HNRNPU, HNRNPUL1, HSP90AA1, HSP90AB1, HSPB1, HSPD1, IARS1, IER2,
IFITM3, IRF1, ISYNA1, JARID2, KARS1, KBTBD2, KDM2B, KLF2, KLHDC3, KPNB1, L1TD1, LAGE3, LARP1, LARS1, LDHB, LEFTY1, LGALS3, LIN28A, LMNB1, LRRC59, LSM4, MAK16, MARS1, MCF2, MCL1,
MCTS1, MDH2, METAP1, MID1IP1, MKRN1, MORC1, MRPL12, MRPL2, MRPS18B, MRPS24, MRPS34, MSH6, MTHFD2, MYBBP1A, NARS1, NCKAP1, NDUFA2, NDUFS2, NHP2, NME1, NOCT, NODAL, NOP2, NOP58, NPM1,
NR0B1, NR1I4, NSFL1C, NSUN2, NT5DC2, NUCLEOLIN, NUDC, NUP107, NUP37, NUP62, ORC5, OTX2, PA2G4, PABPC4, PABPN1, PAK1IP1, PARL, PBDC1, PCBP1, PCNA, PDAP1, PDCD6, PEBP1, PEX7, PFDN1,
PFDN6, PFN1, PHB2, PHF5A, PIM2, PIN1, PISD, PKM, PLP2, PMM1, PNO1, PNP, POLR1D, POLR2B, POLR2I, POLR2L, POLR2M, POU3F1, PPA1, PPIA, PPID, PPIL1, PPP1CA, PPP4C, PPRC1,
PRMT1, PRMT5, PRPF8, PRPSAP1, PSAT1, PSMA4, PSMA7, PSMB7, PSMC5, PSMD12, PSMD14, PSMD2, PSMD4, PSMD8, PSME1, PSME2, PSMG1, PTMA, QDPR, QRICH1, RAB1A, RANBP1, RARS1, RBBP4, RBMXL1,
RBPMS2, RCC2, REXO2, RFC5, RHEB, RHEBL1, RNF44, RPL18A, RPL3, RPL7A, RPL7L1, RPLP1, RPS12, RPS2, RPS26, RPS29, RPS4XP3, RPS6KA1, RRN3, RUVBL1, RUVBL2, RYBP, S100A10, SALL2, SARS1,
SBK1, SDHB, SENP3, SET, SFR1, SGK1, SH3BGRL3, SHCBP1, SKIL, SLC20A1, SLC27A2, SLC39A10, SLC7A3, SNAP47, SNRPB, SNRPN, SNU13, SNX3, SPAG7, SPC24, SQLE, SRRT, SRSF2, SSRP1, STMN2,
SUB1, SUGT1, SUMO2, SWI5, TALDO1, TARS1, TBCB, TCEA1, TCFL5, TCP1, TDG, TDH, TFE3, TGIF1, TIMM17A, TIPIN, TJP2, TOMM40, TOMM5, TPT1, TRIM28, TSEN34, TSR1, TUBA1B, TWF2,
UBALD2, UBXN1, UPF3B, UQCRC1, UQCRFS1, UTP3, UTP4, VCP, VDAC1, VDAC2, WDR3, WDR43, WDR45B, WDR46, WDR74, WDR82, XPOT, YTHDF1, YWHAH, YWHAQ, ZBTB8A, ZFP42, ZIC2, ZIC3

Experiment: MSGN1 OE MOUSE GSE29848 CREEDSID GENE 1629 DOWN
